Gene list: Shortening Half-Life Ability Toxicity GSE122072 1
Species: Mus musculus
Database: Enrichr library RNAseq Automatic GEO Signatures Mouse
Study: GSE122072
Set type: genes differentially expressed between conditions of a GEO RNA-seq study

Up-regulated or higher (250):
A2m, Acadl, Acod1, Acp5, Adgre1, Adora3, Akna, Akr1b10, Aldh1l2, Apobec1, Apobec3, Apoe, Aqp4, Arhgap25, Arhgap30, Arhgap45, Arhgap9, Arpc1b, Arrdc3, Atp1b3, Atp2a3, B2m, BC026585, Birc3, Blnk,
Bmpr1b, Btk, C1qa, C1qb, C1qc, C3ar1, C4b, Ca2, Capg, Casp12, Casp4, Casp8, Cav2, Ccl3, Ccl6, Ccl9, Ccng1, Ccr1, Cd22, Cd244a, Cd300c2, Cd38, Cd44, Cd68, Cd72,
Cd74, Cd9, Cfh, Clec7a, Clic1, Clic4, Clu, Cmtm7, Cnr2, Cp, Cryab, Cryba4, Csf1, Csf2rb, Csf3r, Cst7, Ctsd, Ctsh, Ctss, Ctsz, Cybb, Cyp2j9, Cyth4, Dapk2, Dcxr,
Depdc7, Dock2, Dpp4, Ednrb, Emp3, Enpp6, Entpd1, Ets1, Fam107b, Fcgr2b, Fcgr3, Fgr, Fli1, Fmo5, Fth1, Fut1, Gbp2, Gbp5, Gfap, Gjb2, Gltp, Gmfg, Gna15, Gng11, Gpnmb,
Gpr34, Gpr65, Gsdmd, H1f0, H1f2, H2-Aa, H2-D1, H2-Eb1, H2-K1, H2-Q7, H2bc4, H4c9, Hexa, Hexb, Hk3, Hmox1, Hspa5, Ighm, Igkc, Igkv10-96, Il21r, Il33, Il4ra, Inpp5d, Insc,
Irf8, Itgb1, Itgb2, Itgb5, Itgb7, Klf6, Lair1, Lamp1, Lap3, Laptm5, Lgals3, Lgals3bp, Lgmn, Lhfpl2, Lilrb4a, Lox, Lpar1, Lpar6, Lpcat2, Lpo, Lrrk1, Ly86, Ly9, Lyz2, Mafb,
Ms4a7, Msn, Msr1, Myl12a, Myo1f, Ncf2, Ncf4, Nek7, Nfe2l2, Nkx6-2, Nod1, Nqo2, Olfml1, Opalin, Osm, Osmr, P2ry6, P4ha3, Pdgfrl, Pdia3, Pglyrp2, Phlda3, Phyh, Pik3cg, Pirb,
Pla2g4a, Pla2g7, Plcd4, Plek, Plekhb1, Plpp2, Pmaip1, Pnpla7, Prkcd, Pros1, Ptpn6, Ptprc, Pmp22, Rac2, Rasal3, Rhoj, Rida, Rassf4, Rinl, Rnase4, Rnaset2b, Rnf130, RP23-145I16.3, Runx3, S100a4,
S100a6, Sash3, Scamp2, Scrg1, Sdc4, Selplg, Sla, Serpina3n, Serpinb9, Siglecf, Slc11a1, Slc14a1, Slc1a5, Slc43a3, Slco1a4, Slco2b1, Snx18, Snx20, Spi1, Ss18, Stat3, Stom, Stxbp3, Syk, Taf13,
Tbx21, Tbxas1, Me1, Tgfbr1, Tgfbr2, Tgm1, Themis2, Tifab, Tlr12, Tlr13, Tmem123, Tmem140, Tmem176a, Tmem176b, Tnfrsf1b, Tnni1, Lcp1, Trem2, Tyrobp, Ucp2, Unc93b1, Vav1, Vcam1, Vtn, Vwa5a

Down-regulated or lower (250):
3830408C21Rik A730061H03Rik Abr Adamts16 Adamts18 Ajm1 Akap5 Ankef1 Ano2 Apc2 Hap1 Apol7b Arhgap26 Arhgap33 Arhgap6 Ark2c Atg9b Atp6v1c2 Bcl11a Begain Bend7 Brd4 Brd8dc C2cd4c Camk1g
Cdc25b Cdc26 Cherp Chrdl2 Clip4 Cmip Cnnm1 Col28a1 Col6a1 Cpne5 Cpt1b Creg2 Crip3 Csmd1 Csnk2a1-ps3 Ctxn1 D630045J12Rik Dbn1 Dlk1 Dlk2 Dnm1 Dpp10 Dpy19l3 Dpysl4 Drd3
Dtx1 Rho Emx2 Epha8 Eps8l1 Fam131a Fam184b Fam78b Fbxl2 Fbxw19 Ferry3 Fgd1 Fhod3 Fosb Fosl1 Fpr1 Fzd5 Gli1 Gm10273 Gm11841 Gm12424 Gm12715 Gm13071 Gm13303 Gm136
Gm13683 Gm13690 Gm14914 Gm16042 Gm16044 Gm16184 Gm20691 Gm21983 GM26602 GM28046 Gm3828 Gm43580 Gm44911 Gm4925 Gm5124 Gm5931 Gm6030 Gm6473 Gm6829 Gm6939 Gm7061 Gm7206 Gm7331 Gm7340 Gm7367
Gm8741 Gm8956 Gm8974 Gm9726 Gng3 Gpr101 Gria1 Grpr Hal Hmgn2-ps1 Hpcal1 Hrh3 Htr6 Icam4 Icam5 Igf2bp3 Insyn2a Iqschfp Islr2 Kcna5 Kcnh6 Elk1 Kcnj6 Kcnq5 Kdg4-ps2
Kif11 Kif26b Kifc2 Kirrel2 L1cam L3mbtl1 Lhx2 Lingo1 Ly6h Lzts3 Mb21d2 Mblac2 Mboat7 Mdga1 Mex3a Mex3b Mid2 Mpp2 Mpped1 Mrtfa mt-Nd3 Myo15b Nanos2 Ncan Ncapd2
Negr1 Neurl1b Nrarp Nt5c1a Ntn1 Nup188 Osbpl10 Oxgr1 Oxtr Pak6 Papln Pcdh17 Pcdhb13 Pcdhb17 Pcdhga10 Pcdhga3 Pcdhga9 Pcdhgb5 Pcsk4 Pde4a Pde9a Peg10 Pi16 Pianp Pitpnm3
Pkhd1l1 Pla2g4b Plppr2 Plppr3 Plxna3 Plxna4 Plxnc1 Pnma3 Pnma8b Pom121 Pou3f4 Prkcg Prkg1 Proz Prr36 Prrg3 Prrt4 Ptk7 Ptprh Rapgefl1 Rasal1 Rgsl1 Rhox8 Rims3 Ripor1
Rnf24 Robo1 Rpl36a-ps3 Rtl9 Rtn4r Sdk2 Sec22c Sec61g-ps2 Sema3f Sgsm1 Shisa9 Slc25a34 Slx4 Smn1 Sp8 Spmap2 Srrm4 Strip2 Stx1a Syt1 Taf9 Tenm2 Tenm3 Tfip11 Thpo
Tmcc1 Tmem63c Tnfsf13 Tpm3-rs7 Trim45 Trim5 Trim66 Ttll8 Tub Tunar Tyro3 Unc5d Usp29 Usp42 Vmn2r1 Wfs1 Wnk2 Zbtb7c Zc3h3 Zc3hav1l Zfp1009 Zfp169 Zfp541 Zfp575 Zfp92
